Organism: Mus musculus
Source: Enrichr library RNAseq Automatic GEO Signatures Mouse
Set type: genes differentially expressed between conditions of a GEO RNA-seq study

Up-regulated or higher (250):
Abra Abracl Acads Acadvl Acat1 Aco2 Acss1 Acta1 Acta2 Actc1 Actn2 Acyp2 Adamts1 Ak1 Akr1b1 Alas1 Aldoa Alpl Ank Ank1 Apln Apobec2 Apold1 Arhgef10l Art1
Asb2 Atp1a1 Atp1b1 Atp5f1a Atp5f1b Atp5f1c Atp5mc1 Atp5mf Atp5mk Atp5pb Atp5pd Bag2 Bckdha Bnip3 Btg2 Casq1 Cav3 Ccn1 Ccn2 Ccng1 Chchd10 Ciapin1 Ckb Ckmt2 Cmya5
Cox4i1 Cox5a Cox6a1 Cox6a2 Cox6b1 Cox6c Cox7a1 Cox7c Cox8a Cox8b Coxfa4 Cryab Cystm1 Dag1 Ddx3y Depp1 Des Dhrs11 Dhrs7c Dmpk Dusp1 Dusp18 Eef1a2 Egln3 Egr1
Eif2s3y Eif5al3-ps Emilin2 Eno1b Eno3 Etfa Fabp3 Fbxl22 Fem1a Fh1 Fhl2 Fos Frmd5 Fuca2 Gapdh Gatd3a Ghitm Gje1 Gm10182 Gm10263 Gm13394 Gm3002 Gm4459 Gm6166 Gm8494
Gm9761 Got2 Gstm5 Hadh Hba-a1 Hdac1-ps Hhatl Hibadh Higd2a Hjv Hmga1b Hrc Hspb1 Hspb6 Hspb7 Hspb8 Idh3b Ier2 Inka2 Jph2 Jun Junb Kcng2 Kcnj2 Kcnk3
Klf2 Klf4 Klhl21 Klhl41 Kpna2rt Ldha Ldhb Lipo4 Lrtm1 Map1lc3a Mb Mdh1 Mdh2 Mgst3 Mid1 Mov10l1 Mpc1 Mrpl34 Msrb1 Msrb3 Mt1 Mtfr1l Myadm Myh7 Myl12a
Mypn Nceh1 Ndufa10 Ndufa9 Ndufb5 Ndufb6 Ndufb8 Ndufc2 Ndufs2 Ndufs3 Nkx2-5 Nol3 Nppb Nr4a1 Nr4a3 Ogdh Otud1 Pabir2 Pakap Palmd Pcsk6 Pdha1 Pdlim1 Pdlim5 Pebp1
Perm1 Pgam1 Pgam2 Phyh Pianp Pip5k1b Pkm Pla2g5 Pmpcb Ppihl Ppp1r15a Prdx2 Prdx5 Prkaca Prkar1a Prxl2b Psmc3ip Pygm Rab3ip Rbm38 Rfx2 Rgs2 Rhob Rnaset2a Rnf11
Rnf128 Zfp36 Rps18-ps5 Rps18-ps6 Rps2-ps10 Rrad Rtraf-ps S100a1 Scarb2 Sccpdh Sdhc Sgca Sgcg Sgk1 Shb Siah2 Sik1 Slc16a1 Slc25a3 Slc25a5 Slc2a4 Slmap Smpd1 Srf Srl
Stbd1 Steap3 Synpo2 Tbc1d16 Thbd Tmem38a Tmem65 Tnfrsf12a Trp53inp2 Tspan3 Tuba8 Ubb-ps Ube2b Uchl1 Ucp2 Ugp2 Uqcr11 Uqcrc1 Uqcrc2 Uqcrfs1 Uty Vcl Vdac1 Zbtb16 Zfp868

Down-regulated or lower (249):
Tbc1d4, Atr, H2ac23, Synj2, Gm37102, Tmem44, Ankrd12, Tulp1, Tmcc1, Gon4l, Nopchap1, Gm13340, Gm10600, Cntln, Saa3, Slc2a4rg-ps, Hdac1, Son, Ppp1r9a, Nav1, Mcm6, Clca3a1, Grip2, Xpo6, Fam133b,
Cdk5rap2, Ctsf, GM21750, Cenpf, Trim12c, Cacng4, Cdk15, Six5, RP23-281F13.1, Abcc5, Ap1s3, Mcc, BC005561, Srrm1, Adcyap1r1, Akap8l, Smc4, Aldh1l1, Aldh9a1, Acin1, Zfp827, Msh3, Tia1, Phip, Tmc4,
Gapdhrt, Zfp488, Cers4, mt-Co3, Hmgcs2, Taf1d, Angptl4, Gm13722, Igf2bp2, Gm44715, Trabd2b, Glrb, Cntrob, Ankrd26, Gm43540, Hyi, Bcl9, 9930111J21Rik2, Lipo3, Baz1b, Gm17132, Kdm6a, Hirip3, 2310033P09Rik, Erdr1x,
Hjurp, Rfc2, Wdr31, Mtrnr2l7, AC149090.1, Gm15807, Hmgn2, Mki67, Gm42927, Caps2, Trim30a, Rgl2, Phldb2, Upf3b, Dtnb, Xndc1, Fam193b, Haus8, Luc7l3, Duxbl1, Magi3, Gm10563, GM10040, Nmrk2, Tcirg1,
Rmnd1, Rhox8, Scd4, Rbm25, Mmachc, Rcsd1, Gm21972, Arhgef19, Slc25a19, Gm42785, mt-Nd3, Zfp950, Sned1, Or51ab3, Mterf4, Emp2, Rubcn, Cep250, Ccdc191, Gm9742, Zmym6, U2surp, GM21897, Carns1, Grk4,
Zcchc17, Lime1, Nrp1, Crhr2, Tmppe, Gm37601, Gm29216, Ccdc163, Zc3h11a, Gm43498, Golgb1, Mrpl23-ps1, Lgr6, Emsy, AC182748.3, Zbtb40, GM10038, Paxbp1, Cma1, Cacna1h, Bicd1, Gm10277, Grk1, Mndal, Efr3b,
GM17615, Wdhd1, Slc26a11, Gm42718, Brd10, Chek2, GM21962, Dmd, Slc12a9, Syne2, Ankrd11, Rbm28, Gm11960, Eno1, Jpt2, Doc2g, Kmt2a, Cyp4b1, Cep112, Pkib, Sp100, Ralgps2, Zfta, Elp2, Mtss1,
Plp1, D2hgdh, Gm17131, Hp1bp3, Taf3, Igsf11, Dlk1, Btnl9, mt-Co1, Plxnb1, Srgap2, Erc1, Rsad2, Zmat1, Gm28438, AC132444.6, Mycbp2, Mettl1, Nfia, Kmt2e, Rnasel, Pcdh17, Gm37515, Sorcs2, Snhg11,
Slfn9, Ccdc34, Gm45038, Gm9843, GM10172, Pck2, Alox12, Slc47a1, Zcchc7, Abcc8, GM17555, Cenpc1, Trim5, Gm42669, Ca5b, Hsd3b2, Ncapd2, Nipbl, Pign, Sfxn2, Carf, Gprasp1, Brca2, Bptf, Asb4,
Sox4, Eif2ak2, Unc13d, Nvl, Atf7ip, H4c16, Tasor, Amotl1, Hsd17b7, Invs, Chd9, Galnt15, Deaf1, Cpa6, Zfp292, Tpsb2, Gm10118, Gm3755, Ush1c, Gm20768, Atp2b4, AC109138.1, Trim12a, Tstd2

Set: Microrna-128 Cardiomyocyte Proliferation Regeneration GSE107678 1
Study: GSE107678
